anabasine-6774
Homo sapiens, Harmonizome dataset CMAP Signatures of Differentially Expressed Genes for Small Molecules

Set type: small molecule perturbation
Association: gene-small molecule associations by differential expression of gene following small molecule perturbation
Measurement: gene expression by microarray

Increased expression (98):
- ABCC3 (ATP binding cassette subfamily C member 3)
- AGMAT (agmatinase (putative))
- AKAP8L (A-kinase anchoring protein 8 like)
- APBA2 (amyloid beta precursor protein binding family A member 2)
- AQP3 (aquaporin 3 (Gill blood group))
- ARMCX4 (armadillo repeat containing X-linked 4)
- C1orf54 (chromosome 1 open reading frame 54)
- CALD1 (caldesmon 1)
- CALML5 (calmodulin like 5)
- CEP162 (centrosomal protein 162)
- CLCN4 (Cl-/H+ antiporter 4)
- CLCN7 (Cl-/H+ antiporter 7)
- DAPK2 (death associated protein kinase 2)
- DDX3X (DEAD-box helicase 3 X-linked)
- DIO2 (iodothyronine deiodinase 2)
- DLK2 (delta like non-canonical Notch ligand 2)
- DNAJB12 (DnaJ heat shock protein family (Hsp40) member B12)
- DNAJB5 (DnaJ heat shock protein family (Hsp40) member B5)
- DOCK6 (dedicator of cytokinesis 6)
- DOK1 (docking protein 1)
- EHBP1L1 (EH domain binding protein 1 like 1)
- ELK3 (ETS transcription factor ELK3)
- FBXW10B (F-box and WD repeat domain containing 10B)
- FSCN1 (fascin actin-bundling protein 1)
- GALNT14 (polypeptide N-acetylgalactosaminyltransferase 14)
- GCNT1 (glucosaminyl (N-acetyl) transferase 1)
- GNAZ (G protein subunit alpha z)
- GRIP2 (glutamate receptor interacting protein 2)
- GSTA1 (glutathione S-transferase alpha 1)
- HERC5 (HECT and RLD domain containing E3 ubiquitin protein ligase 5)
- HIPK2 (homeodomain interacting protein kinase 2)
- ICAM5 (intercellular adhesion molecule 5)
- IQCC (IQ motif containing C)
- ITPR1 (inositol 1,4,5-trisphosphate receptor type 1)
- KCNJ15 (potassium inwardly rectifying channel subfamily J member 15)
- KRT8 (keratin 8)
- LINC02249 (long independently transcribed non-coding RNA 2249)
- LOXL2 (lysyl oxidase like 2)
- LRFN3 (leucine rich repeat and fibronectin type III domain containing 3)
- MAL (mal, T cell differentiation protein (MAL blood group))
- MAPK14 (mitogen-activated protein kinase 14)
- MAPK7 (mitogen-activated protein kinase 7)
- MAPK8IP3 (mitogen-activated protein kinase 8 interacting protein 3)
- MARK4 (microtubule affinity regulating kinase 4)
- MBD3 (methyl-CpG binding domain protein 3)
- MINK1 (misshapen like kinase 1)
- MRTFA (myocardin related transcription factor A)
- MUL1 (mitochondrial E3 ubiquitin protein ligase 1)
- MYL4 (myosin light chain 4)
- NCOR2 (nuclear receptor corepressor 2)
- NPTX1 (neuronal pentraxin 1)
- NSUN6 (NOP2/Sun RNA methyltransferase 6)
- OASL (2'-5'-oligoadenylate synthetase like)
- ORAI2 (ORAI calcium release-activated calcium modulator 2)
- PAIP2B (poly(A) binding protein interacting protein 2B)
- PARP3 (poly(ADP-ribose) polymerase family member 3)
- PDE6B (phosphodiesterase 6B)
- PER3 (period circadian regulator 3)
- PEX26 (peroxisomal biogenesis factor 26)
- PI4K2A (phosphatidylinositol 4-kinase type 2 alpha)
- PIK3CD (phosphatidylinositol-4,5-bisphosphate 3-kinase catalytic subunit delta)
- PINK1 (PTEN induced kinase 1)
- PLCB2 (phospholipase C beta 2)
- PLEKHM2 (pleckstrin homology and RUN domain containing M2)
- RAB3B (RAB3B, member RAS oncogene family)
- RABEP2 (rabaptin, RAB GTPase binding effector protein 2)
- RAD51 (RAD51 recombinase)
- RECQL5 (RecQ like helicase 5)
- RIN3 (Ras and Rab interactor 3)
- RORC (RAR related orphan receptor C)
- SAMD4A (sterile alpha motif domain containing 4A)
- SCN8A (sodium voltage-gated channel alpha subunit 8)
- SCPEP1 (serine carboxypeptidase 1)
- SERHL2 (serine hydrolase like 2)
- SHOX2 (SHOX homeobox 2)
- SIGLEC6 (sialic acid binding Ig like lectin 6)
- SLC12A4 (solute carrier family 12 member 4)
- SLC38A7 (solute carrier family 38 member 7)
- SLC6A20 (solute carrier family 6 member 20)
- SLC6A8 (solute carrier family 6 member 8)
- SLC9A8 (solute carrier family 9 member A8)
- SMARCD3 (SWI/SNF related BAF chromatin remodeling complex subunit D3)
- SNCA (synuclein alpha)
- SPRR1A (small proline rich protein 1A)
- STS (steroid sulfatase)
- TENT5C (terminal nucleotidyltransferase 5C)
- TGFBR3 (transforming growth factor beta receptor 3)
- TGM2 (transglutaminase 2)
- THAP3 (THAP domain containing 3)
- THRB (thyroid hormone receptor beta)
- TJAP1 (tight junction associated protein 1)
- TMEM144 (transmembrane protein 144)
- TRAK1 (trafficking kinesin protein 1)
- URB1 (URB1 ribosome biogenesis factor)
- VASH2 (vasohibin 2)
- ZBTB33 (zinc finger and BTB domain containing 33)
- ZNF224 (zinc finger protein 224)
- ZNF862 (zinc finger protein 862)

Decreased expression (94):
- ACADSB (acyl-CoA dehydrogenase short/branched chain)
- ADGRG2 (adhesion G protein-coupled receptor G2)
- ALPK1 (alpha kinase 1)
- ANKZF1 (ankyrin repeat and zinc finger peptidyl tRNA hydrolase 1)
- ANXA2P3 (annexin A2 pseudogene 3)
- ARC (activity regulated cytoskeleton associated protein)
- ATG16L1 (autophagy related 16 like 1)
- BBC3 (BCL2 binding component 3)
- BEX4 (brain expressed X-linked 4)
- C14orf93 (chromosome 14 open reading frame 93)
- CBX8 (chromobox 8)
- CCP110 (centriolar coiled-coil protein 110)
- CDK20 (cyclin dependent kinase 20)
- CILK1 (ciliogenesis associated kinase 1)
- CLSTN2 (calsyntenin 2)
- CRYBB2P1 (crystallin beta B2 pseudogene 1)
- CTAGE9 (CTAGE family member 9)
- CTH (cystathionine gamma-lyase)
- DFFB (DNA fragmentation factor subunit beta)
- DGAT1 (diacylglycerol O-acyltransferase 1)
- EDEM2 (ER degradation enhancing alpha-mannosidase like protein 2)
- EEF2KMT (eukaryotic elongation factor 2 lysine methyltransferase)
- ELAVL3 (ELAV like RNA binding protein 3)
- ELOVL4 (ELOVL fatty acid elongase 4)
- ERN2 (endoplasmic reticulum to nucleus signaling 2)
- FAAH (fatty acid amide hydrolase)
- FAM110B (family with sequence similarity 110 member B)
- FAM184A (family with sequence similarity 184 member A)
- FLCN (folliculin)
- GBP2 (guanylate binding protein 2)
- GPR27 (G protein-coupled receptor 27)
- GPRASP1 (G protein-coupled receptor associated sorting protein 1)
- GRB7 (growth factor receptor bound protein 7)
- GTF2A1 (general transcription factor IIA subunit 1)
- H2AC16 (H2A clustered histone 16)
- H4C3 (H4 clustered histone 3)
- HAUS6 (HAUS augmin like complex subunit 6)
- HLA-J (major histocompatibility complex, class I, J (pseudogene))
- HMGB3P1 (high mobility group box 3 pseudogene 1)
- IDI2-AS1 (IDI2 antisense RNA 1)
- IFI35 (interferon induced protein 35)
- IRF1 (interferon regulatory factor 1)
- LHPP (phospholysine phosphohistidine inorganic pyrophosphate phosphatase)
- LINC00115 (long independently transcribed non-coding RNA 115)
- LRIG1 (leucine rich repeats and immunoglobulin like domains 1)
- MAP3K1 (mitogen-activated protein kinase kinase kinase 1)
- MED9 (mediator complex subunit 9)
- METTL16 (methyltransferase 16, RNA N6-adenosine)
- MFAP2 (microfibril associated protein 2)
- MICAL3 (microtubule associated monooxygenase, calponin and LIM domain containing 3)
- MORC3 (MORC family CW-type zinc finger 3)
- MTERF4 (mitochondrial transcription termination factor 4)
- MTNAP1 (mitochondrial nucleoid associated protein 1)
- NFKBIB (NFKB inhibitor beta)
- NIPSNAP2 (nipsnap homolog 2)
- NNAT (neuronatin)
- OR7E47P (olfactory receptor family 7 subfamily E member 47 pseudogene)
- OVGP1 (oviductal glycoprotein 1)
- PAFAH1B2 (platelet activating factor acetylhydrolase 1b catalytic subunit 2)
- PCDH12 (protocadherin 12)
- PLCB3 (phospholipase C beta 3)
- PRICKLE3 (prickle planar cell polarity protein 3)
- PROCR (protein C receptor)
- RBL1 (RB transcriptional corepressor like 1)
- RCAN3 (regulator of calcineurin 3)
- RETREG1 (reticulophagy regulator 1)
- RIBC2 (RIB43A domain with coiled-coils 2)
- RP2 (RP2 activator of ARL3 GTPase)
- S100A4 (S100 calcium binding protein A4)
- SAMHD1 (SAM and HD domain containing deoxynucleoside triphosphate triphosphohydrolase 1)
- SCD5 (stearoyl-CoA desaturase 5)
- SCML2 (Scm polycomb group protein like 2)
- SLC25A21 (solute carrier family 25 member 21)
- SLC39A7 (solute carrier family 39 member 7)
- SOX3 (SRY-box transcription factor 3)
- SP1 (Sp1 transcription factor)
- SPATA2L (spermatogenesis associated 2 like)
- SPATA7 (spermatogenesis associated 7)
- STIM1 (stromal interaction molecule 1)
- STX5 (syntaxin 5)
- TICAM1 (TIR domain containing adaptor molecule 1)
- TMA16 (translation machinery associated 16 homolog)
- TNS2 (tensin 2)
- TOM1 (target of myb1 membrane trafficking protein)
- TRAPPC11 (trafficking protein particle complex subunit 11)
- UBQLN4 (ubiquilin 4)
- USB1 (U6 snRNA biogenesis phosphodiesterase 1)
- USP18 (ubiquitin specific peptidase 18)
- USP36 (ubiquitin specific peptidase 36)
- ZCWPW1 (zinc finger CW-type and PWWP domain containing 1)
- ZNF329 (zinc finger protein 329)
- ZNF35 (zinc finger protein 35)
- ZNF510 (zinc finger protein 510)
- ZNF675 (zinc finger protein 675)
